Gene list: CPC007 VCAP 6H-ncgc00012272-02-10.0
Species: Homo sapiens
Database: Enrichr library LINCS L1000 Chem Pert
Set type: genes differentially expressed after treatment with a drug or compound
Resource: https://clue.io/

Up-regulated or higher (20):
ANK1, ASAP3, ATP2A3, BMP8A, BNIP3, BTF3P11, COCH, CREB1, DKFZP434A062, DKK3, DTNB, DTX2, IL12A, ISOC1, NPEPL1, NRIP3, REEP4, RPA1, RREB1, SKIC2

Down-regulated or lower (9):
SYNE2, CLN3, CRYZ, BABAM2, APOE, ATIC, DENND1C, INF2, DTX3
